Organism: Homo sapiens
Source: Enrichr library LINCS L1000 Chem Pert
Set type: genes differentially expressed after treatment with a drug or compound
Resource: https://clue.io/

Up-regulated or higher (128):
- ABCC6 (ATP binding cassette subfamily C member 6)
- ABCF2 (ATP binding cassette subfamily F member 2)
- ABCG1 (ATP binding cassette subfamily G member 1)
- ABR (ABR activator of RhoGEF and GTPase)
- ACOX1 (acyl-CoA oxidase 1)
- ADAR (adenosine deaminase RNA specific)
- ADCYAP1 (adenylate cyclase activating polypeptide 1)
- ADH5 (alcohol dehydrogenase 5 (class III), chi polypeptide)
- AGRN (agrin)
- ALMS1 (ALMS1 centrosome and basal body associated protein)
- ALPG (alkaline phosphatase, germ cell)
- ANGPT2 (angiopoietin 2)
- ANXA2P2 (annexin A2 pseudogene 2)
- AP1S1 (adaptor related protein complex 1 subunit sigma 1)
- APAF1 (apoptotic peptidase activating factor 1)
- APOC4 (apolipoprotein C4)
- APOE (apolipoprotein E)
- ARHGEF3 (Rho guanine nucleotide exchange factor 3)
- ARID4B (AT-rich interaction domain 4B)
- ASRGL1 (asparaginase and isoaspartyl peptidase 1)
- ATP5MJ (ATP synthase membrane subunit j)
- ATP6V0A1 (ATPase H+ transporting V0 subunit a1)
- ATXN2L (ataxin 2 like)
- C5 (complement C5)
- CACYBP (calcyclin binding protein)
- CAPN10 (calpain 10)
- CAPRIN1 (cell cycle associated protein 1)
- CARMIL1 (capping protein regulator and myosin 1 linker 1)
- CCDC144A (coiled-coil domain containing 144A)
- CCL25 (C-C motif chemokine ligand 25)
- CCNA2 (cyclin A2)
- CD24 (CD24 molecule)
- CD84 (CD84 molecule)
- CD93 (CD93 molecule)
- CDC14B (cell division cycle 14B)
- CFH (complement factor H)
- CHAC1 (ChaC glutathione specific gamma-glutamylcyclotransferase 1)
- CHMP4A (charged multivesicular body protein 4A)
- CLCA2 (chloride channel accessory 2)
- CLU (clusterin)
- CPNE6 (copine 6)
- CYLD (CYLD lysine 63 deubiquitinase)
- DDX31 (DEAD-box helicase 31)
- DICER1 (dicer 1, ribonuclease III)
- DKFZP434A062 (uncharacterized LOC26102)
- DNAJB4 (DnaJ heat shock protein family (Hsp40) member B4)
- DNMT3L (DNA methyltransferase 3 like)
- DPM2 (dolichyl-phosphate mannosyltransferase subunit 2, regulatory)
- DYRK2 (dual specificity tyrosine phosphorylation regulated kinase 2)
- EFNB2 (ephrin B2)
- ENPP1 (ectonucleotide pyrophosphatase/phosphodiesterase 1)
- ENSA (endosulfine alpha)
- EPM2A (EPM2A glucan phosphatase, laforin)
- EPN2 (epsin 2)
- FAM50A (family with sequence similarity 50 member A)
- FAM53B (family with sequence similarity 53 member B)
- FUBP1 (far upstream element binding protein 1)
- GAPDH (glyceraldehyde-3-phosphate dehydrogenase)
- GCAT (glycine C-acetyltransferase)
- GDF11 (growth differentiation factor 11)
- GFAP (glial fibrillary acidic protein)
- GHRHR (growth hormone releasing hormone receptor)
- GJB3 (gap junction protein beta 3)
- GNAS (GNAS complex locus)
- GOLGA2 (golgin A2)
- GPRASP3 (G protein-coupled receptor associated sorting protein family member 3)
- GRK6 (G protein-coupled receptor kinase 6)
- GTPBP8 (GTP binding protein 8)
- GYG2 (glycogenin 2)
- GYS1 (glycogen synthase 1)
- HDC (histidine decarboxylase)
- HLA-DRA (major histocompatibility complex, class II, DR alpha)
- HLF (HLF transcription factor, PAR bZIP family member)
- HMBS (hydroxymethylbilane synthase)
- HTR3A (5-hydroxytryptamine receptor 3A)
- IDH3A (isocitrate dehydrogenase (NAD(+)) 3 catalytic subunit alpha)
- IDS (iduronate 2-sulfatase)
- IFI44L (interferon induced protein 44 like)
- IGF1R (insulin like growth factor 1 receptor)
- IGHM (immunoglobulin heavy constant mu)
- IGSF3 (immunoglobulin superfamily member 3)
- IL17RB (interleukin 17 receptor B)
- IL1R2 (interleukin 1 receptor type 2)
- IL22RA1 (interleukin 22 receptor subunit alpha 1)
- IMPG1 (interphotoreceptor matrix proteoglycan 1)
- ITGA4 (integrin subunit alpha 4)
- ITGB5 (integrin subunit beta 5)
- ITPR1 (inositol 1,4,5-trisphosphate receptor type 1)
- KAT8 (lysine acetyltransferase 8)
- KCNA2 (potassium voltage-gated channel subfamily A member 2)
- KLHL26 (kelch like family member 26)
- KRT31 (keratin 31)
- LIMCH1 (LIM and calponin homology domains 1)
- LSM14A (LSM14A mRNA processing body assembly factor)
- LYRM1 (LYR motif containing 1)
- MAGEB2 (MAGE family member B2)
- MARS1 (methionyl-tRNA synthetase 1)
- MIA2 (MIA SH3 domain ER export factor 2)
- MSH6 (mutS homolog 6)
- MSX1 (msh homeobox 1)
- MTCL1 (microtubule crosslinking factor 1)
- NAV2 (neuron navigator 2)
- NAXD (NAD(P)HX dehydratase)
- NOTCH1 (notch receptor 1)
- NRCAM (neuronal cell adhesion molecule)
- NRIP3 (nuclear receptor interacting protein 3)
- NUP188 (nucleoporin 188)
- P2RY2 (purinergic receptor P2Y2)
- PGAM1 (phosphoglycerate mutase 1)
- PLPBP (pyridoxal phosphate binding protein)
- PLS1 (plastin 1)
- PRKAG2 (protein kinase AMP-activated non-catalytic subunit gamma 2)
- PRKCI (protein kinase C iota)
- PSG1 (pregnancy specific beta-1-glycoprotein 1)
- PSMB10 (proteasome 20S subunit beta 10)
- PTK2B (protein tyrosine kinase 2 beta)
- RECK (reversion inducing cysteine rich protein with kazal motifs)
- RPS6KB1 (ribosomal protein S6 kinase B1)
- SLC27A3 (solute carrier family 27 member 3)
- TAPBPL (TAP binding protein like)
- TDRD3 (tudor domain containing 3)
- TERF1 (telomeric repeat binding factor 1)
- TMEM109 (transmembrane protein 109)
- TMEM230 (transmembrane protein 230)
- XK (X-linked Kx blood group antigen, Kell and VPS13A binding protein)
- XPNPEP2 (X-prolyl aminopeptidase 2)
- ZNF821 (zinc finger protein 821)
- ZNF83 (zinc finger protein 83)

Down-regulated or lower (51):
CPNE6 IDE LPGAT1 ARHGAP28 ECEL1 CIRBP PPAN PCM1 ATP2B2 SPEN EIF4E2 CHPF2 CAMK1D HKDC1 CCNA1 CSNK1A1 CCHCR1 PFKL ATAT1 SH3BP5 ADRA1A AHNAK EPS15 ZSCAN12 PAXBP1
TBXA2R NMT1 ATG9A CAND1 CDK10 BHMT2 CDT1 FN1 B3GNT1 ZSCAN16 LYN HLA-DMA RAB3GAP2 HDHD5 AP1M2 CAMK1G ATRX CAPZA2 CREB3L1 APOA1 CTBS LMX1B ZNF451 BBS4 CDC40
APC2

Gene list: CPC019 MCF7 6H-BRD-K89451433-10.0
